Organism: Homo sapiens
Source: Harmonizome dataset LINCS L1000 CMAP Chemical Perturbation Consensus Signatures
Set type: small molecule perturbation
Association: gene-small molecule associations by differential expression of gene following small molecule perturbation
Measurement: gene expression by L1000 assay

Increased expression (1):
ZNF395

Decreased expression (1):
CDK6

Gene set: BG-STK33-03
